Organism: Homo sapiens
Source: Harmonizome dataset LINCS L1000 CMAP CRISPR Knockout Consensus Signatures
Set type: gene perturbation
Association: gene-gene associations by differential expression of gene A following perturbation of gene B
Measurement: gene expression by L1000 assay

Increased expression (250):
XIC, NVL, CSTA, ACP3, CHP1, LCN2, MSMB, AQP3, BPHL, ABHD4, ELF3, ADI1, FXYD3, SPINT2, GULP1, EMX2, DEFB1, VAMP8, KRT13, VLDLR, UCHL1, ZNF185, H1-2, MDK, ARG2,
JCHAIN, PRAME, EYA2, PPP3CA, SVIL, KLK3, ODC1, AKAP9, MAL, SDC1, IGFBP2, WFDC2, MOSPD1, BLNK, IL2RG, PRUNE2, RHCG, S100A7, TSPAN1, FOLR1, GPRC5A, YBX3, NEFH, STEAP1, AEBP1,
YPEL5, BLTP2, FHOD3, EIF2S3, KLK11, IFI27, DEGS1, GMPR, PCOLCE2, ATF3, LMCD1, COL4A5, CYP1B1, PFKM, AFF1, SIK1, CEMIP, HNRNPL, CSRP2, CRISP3, KLK2, PTGES, EIF5A, ROBO1, SPRR3,
SLC1A5, CALML3, RPP40, TUFT1, SLC4A1, IGLL1, RHOB, GNPTAB, AVPI1, DSP, EFEMP1, HSPB1, MLPH, NEBL, ABCC4, PRKAR2B, LXN, FBXO28, SCNN1A, RPA2, MMP11, BLVRB, ASNS, BAMBI, SNHG32,
THBS1, NUTF2, PENK, SSR3, NUDT4, MSLN, PPP1R15A, SCUBE2, LPAR6, SCGB1A1, SMC1A, BPGM, CCN5, GPX1, IVNS1ABP, SH3BGR, RIPK4, SCGB2A1, ARPP19, RPS5, MEIS2, XPO7, RANBP9, PTP4A1, DMXL1,
CHKB, RGS4, INHBA, WDR26, MSMO1, OSBPL8, GPNMB, TFDP2, COX7A2L, TRIM16, PRPF4, MICB, CETN2, NEDD9, ATP6V1A, MEIS1, APOBEC3B, ISG20, LIMCH1, CASP2, CDKN1C, NKX3-1, RAP1B, TGM2, PRPS1,
POLR3B, MINDY3, IKZF1, CRYM, NXN, CDH1, GDI2, PIP5K1B, FKBP11, SERINC5, PRSS21, PSAP, PREPL, TACSTD2, ALDH1A3, RB1, CRNN, FABP5, BCAS3, WASHC4, MZB1, RPS9, NLRP2, SERPINB1, SERPINB6,
DDIT3, EVC, AKAP11, CHST15, MBOAT7, EAF2, CEP15, CLDN7, STK3, PRKACB, CYB5A, DLD, TM7SF2, PAGE4, KRT5, HPRT1, RCBTB2, ATP5F1C, TARBP1, DNTT, SNAP25, C1orf54, TKTL1, PLAAT4, POLR2J2,
CEP68, ORC1, OPTN, S100A2, NUSAP1, FRMD4B, TMPRSS2, DHRS7, SINHCAF, IFT57, SELENBP1, GREM1, SLC6A8, NDRG1, PHF11, SEMA3B, OSR2, UBE2E1, ORC5, MUC1, KLK8, ATG4A, USP15, COBLL1, SLC25A16,
EPCAM, DCUN1D4, SPOCK1, SLC44A4, DENND1B, MFAP2, SLC4A4, SLC15A2, IDI1, TSPAN6, PAPSS2, FOSL2, TENT5C, SERPINI1, CD74, MRPS10, APOBEC3G, CELSR1, DES, GJA1, TMEM168, HIVEP1, FAS, SLC25A46, HSD11B2

Decreased expression (250):
RPS4Y1, EIF1AY, KDM5D, CTSZ, BEX1, AGT, HSD17B2, GRIA2, DDX3Y, AZGP1, SERPINA1, PCNA, ZBTB16, INSR, IL17RB, RNF128, EREG, DYNC1LI2, TNFAIP6, ITM2A, TFF3, ZNF589, TENT5A, HMGCS2, KRT23,
IFI44L, MTF2, ABCB1, MGLL, A2M, ABCC3, ACOT9, MARCKS, TMT1A, ANPEP, SPINK1, SDC2, APOB, BID, RNASE1, PDGFD, MET, PPIF, HP, GATM, SELENOP, SORL1, CPE, ACSL1, ZNF91,
DNAJA3, RAB14, RHOBTB3, DDX21, ID2, CCL4, SPRY1, AREG, MT1E, ORM1, PHACTR2, PCDH17, TSPAN7, ABAT, PID1, CPB1, SLC39A14, NTRK2, CDK5R1, ALB, NPY1R, CHI3L1, SFRP1, XYLT1, CEP170,
SLC75A1, CADM1, PHLDA1, NFKBIE, ANO1, AHR, EDNRB, VAMP1, DUSP4, ADGRL3, ASCL1, DPP8, ZBTB18, KCTD5, ACTN4, KLF7, PRR7, GPRC5B, ADCY9, MXRA5, TM4SF1, ASPH, DYNLL1, RGS5, SOX9,
SERPINB5, IQGAP2, AHSG, TMCC1, ABCD3, BRD2, APOA1, SAMD4A, NACC2, PIPOX, MAGEA3, ACADVL, YWHAB, CPVL, HEPH, STK25, KIF14, SPATS2L, DPM3, GLUL, APOH, OLFM1, CSRP3, DAZAP1, NID1,
PLSCR1, PPP2R2B, ATP8A1, CD163, PDPK1, IARS2, PLIN2, F13A1, RAPGEF5, TRIM44, CNOT7, MARCKSL1, APOC3, SLCO2B1, IRS1, TAGLN, DIPK1A, MRPS30, COBL, HACD3, BTBD3, PHC2, DPYSL3, APOLD1, NES,
SLC20A1, OXTR, ANXA5, SLC38A1, LMAN1, TNC, TRIM9, CKS2, GAREM1, NINJ1, CDCA4, SLC2A6, CYP2B6, RASA4, CCDC86, CDK5RAP3, AKAP1, TMEM176B, CCND1, TOB2, GLS, SAA4, PEG3, TLCD3A, TYMS,
SMARCC2, FABP1, ZNF12, EML4, SLC29A1, COL3A1, LRIG1, PPFIA1, HOMER1, AGPAT5, ITIH2, DNAJB6, CANT1, PURA, SAMSN1, IFNGR1, HMBOX1, RNF24, MYH11, MFHAS1, ZBTB35, VKORC1, CREB5, MGP, BTF3P11,
KMT5B, PIGG, AGAP1, MS4A4A, CCT6A, DDR2, EIF4G1, THAP11, SAP30, FADD, TMED5, RASSF2, TIMP1, GNA11, SERPINC1, PDXDC1, SOX4, OAS3, SEPHS2, MT1H, PCSK5, GBA1LP, SMAD7, EIF5, FGL1,
HNMT, F3, ZBTB38, RNF216, DOCK9, TRIO, OLFML2B, GLDC, RELN, DIXDC1, LEPROT, ZWINT, STC2, TGFBR2, MAPT, MERTK, PBX1, CYP2J2, MMP2, COL1A2, PSMD11, TUBA4A, PLCXD1, ARHGEF40, BRD4

Gene list: IL17A
interleukin 17A. The protein encoded by this gene is a proinflammatory cytokine produced by activated T cells. This cytokine regulates the activities of NF-kappaB and mitogen-activated protein kinases. This cytokine can stimulate the expression of IL6 and cyclooxygenase-2 (PTGS2/COX-2), as well as enhance the production of nitric oxide (NO). High levels of this cytokine are associated with several chronic inflammatory diseases including rheumatoid arthritis, psoriasis and multiple sclerosis. [provided by RefSeq, Jul 2008] (NCBI Entrez Gene Database, 3605)
Link: https://ncbi.nlm.nih.gov/gene/3605
